# AD-19-GH34_10uM

Organism: Homo sapiens
Source: Harmonizome dataset NIBR DRUG-seq U2OS MoA Box Gene Expression Profiles
Set type: drug perturbation
Association: gene-drug perturbation associations by differential expression of gene following drug perturbation
Measurement: gene expression by RNA-seq

Dose=10uM, Gsk-lsd1, KDM1A/B targeting KDM1A (Novartis, 71522234)

Increased expression (2):
CYP2C18, LSM7

Link: https://pubchem.ncbi.nlm.nih.gov/compound/71522234
